Gene list: CTSL
Species: Homo sapiens
Database: Enrichr library LINCS L1000 CRISPR KO Consensus Sigs
Set type: genes differentially expressed after knockdown, knockout, mutation or overexpression of the named gene
Resource: https://maayanlab.cloud/sigcom-lincs/#/Download

Up-regulated or higher (247):
PRKAR2B, DNM1L, SLC38A2, TFPI2, CCN2, IMPA1, CEBPG, CALCA, CPE, ARMC1, CDKN1A, CIAPIN1, AOPEP, SLC25A46, CLDND1, SPON1, VSNL1, LEF1, CDC42, KIAA0232, RHOF, TES, S100A14, TMEM126B, VAMP1,
MAMLD1, INPP4B, UCP2, SLC7A11, HTATIP2, FABP4, PLAC8, RBP4, WTAP, TFRC, ADIPOQ, DCN, HSPB8, TSPAN8, ARL4A, FMOD, MALL, CD36, C4BPB, ACOT13, GJA1, PLA2G2A, HTR2B, PERP, KRT6A,
ATF3, ALDH1A1, CAPZA2, ACKR1, SELENBP1, HSPE1, MAGEA6, CASP7, DNAJB1, LCN2, BTG3, TUBA4A, CCL20, SYBU, STAM, BAG2, PLIN1, FRZB, POU4F1, NCOA2, ATP1A2, TRIP12, DDIT3, UGT2B17, OSBPL10,
CRYAB, TGIF1, CYP26B1, COL16A1, TPSAB1, FABP5, TM4SF1, PPP1R2, G0S2, HMGA1, TSPAN7, MT1M, TCP1, ZFAND1, PNN, TSPAN13, COMP, CHCHD7, PIR, CFD, SLC39A8, SERPINB9, VCPKMT, GTF2B, ECM2,
GREM1, SSX1, ITIH5, CLEC2B, TCIM, MAGEA1, AP1S2, AKAP8, UPF3B, ZC3H15, HSPA4L, CCN1, NELL2, CLCA4, ASNS, SERPINB1, IFI27, S100P, ASS1, SLBP, CD69, DMTF1, PCP4, MYO1B, F2RL1,
RGCC, CCL19, PTGDS, VAV3, GOLT1B, HSPA1A, CDO1, CALCB, ITM2C, TMEM135, PTN, CACNA2D2, CYP4B1, CTH, EMP1, CRY1, DDX3X, AKR1B10, SORBS1, AZGP1, MAGEA3, UXS1, FLG, CASP8, GSR,
CD58, PLS3, HMGN3, STK10, ETNK1, AREG, S100A2, LUM, ANXA1, NEFH, ADIRF, NUDT9, JCHAIN, ODC1, STEAP1, CLDN1, CSRP2, TCTA, LPAR6, ME1, HIGD1A, PTGS2, SNCG, DSG1, GPA33,
ALDH3A1, IFRD1, SKAP2, ID3, CXCL8, MDK, CHAC1, AGR2, NAMPT, DCK, PSAT1, MAL, MAP1LC3B, NMU, GPX2, UGT2B28, PSMC6, STK26, TPSB2, CYTL1, CXCL2, HPGD, AEBP1, HSPB1, CMAS,
SST, GGH, E2F5, ADGRG2, MAN1A1, AOC3, MOB4, TAC1, SFN, ABCA8, NR4A2, PON2, CLEC3B, RCHY1, PRSS3, RARRES2, TAX1BP3, ADH1B, CEACAM6, ELN, CLIC5, HSPH1, FOXO1, GULP1, NPY1R,
RRM2, ACOT9, SCNN1A, LIAS, CPA3, HSPA6, CXADR, CEACAM5, CCNB1, EDNRB, SNAP23, ABHD3, SH3BGRL3, CCN3, REG1A, BMP4, KRT19, CHRDL1, GNG11, BIRC3, CYB5A, COL14A1

Down-regulated or lower (247):
A2M, ABCA1, ABCC3, ADAM12, ADCY9, ADGRE1, ADM, ADO, AK4, AKAP1, AKR7A2, AKT3, ALAD, ALCAM, ALDH1A3, ALDH9A1, ANO1, ANPEP, ANXA6, APPBP2, ATP11B, ATP5MC2, ATP9A, ATXN1, BAMBI,
BASP1, BBX, BPIFA1, C1QL1, C3, CA12, CA9, CALR, CAMK2N1, CCDC47, CDH13, CDK14, CES2, CHI3L2, CHST7, CIT, CLDN10, CNNM3, COL4A5, COL4A6, COLEC12, COQ8A, CPQ, CPVL, CTSB,
CTSH, CTSL, CXCL14, DAB2, DAPK1, DENND2D, DHTKD1, DIAPH2, DIRAS3, DKK1, DLK1, DPYD, DPYSL3, DRAM1, ECHDC2, EEF2, EFEMP1, EIF4B, ELF5, ELP1, EMX2, ENC1, ERBB4, FAM120A, FARP1,
FBN2, FBP1, FBXL7, FJX1, FRAT2, FSTL1, GABRP, GALNT10, GALNT6, GAPDH, GLG1, GNAQ, GNAS, GOLM1, GRB7, GREB1, GSDME, HERPUD1, HK1, HMG20B, HNMT, HOMER3, HS3ST3A1, IARS2, IDH2,
IER2, IGFBP5, IGSF3, IL1RAP, IL6ST, IMPDH2, IPO13, ITGB4, KCNJ15, KCNN4, KIF13B, KIF20A, KIF3B, KRT7, LDOC1, LGALS1, LGALS3, LIG1, LIMA1, LMNB2, LMO4, LOXL2, MANF, MCOLN1, MED24,
MEIS2, MMP1, MRPS2, MTMR11, MUC5B, MYBPC1, MYOF, NACC2, NANOG, NANS, NFAT5, NFIB, NHERF1, NNMT, NOP53, NR2F2, NRGN, NRP1, NT5E, NUCKS1, OSMR, OXTR, P2RX4, P4HB, PACSIN3,
PADI2, PBX1, PBX3, PDE8B, PDGFRA, PDIA3, PDP1, PEG3, PLCB1, PLK1, PLOD2, PNMA2, PPP1R3C, PPP2R3A, PRG2, PRKCA, PRKCQ, PRPF19, PRPF4, PTCH1, PTPRK, PTX3, PURA, RAB40B, RAD23B,
RAP2A, RBPMS, RFNG, RFTN1, RGS4, RNASE2, RNF130, RPL36, RPN2, RXRA, SCAND1, SEMA4C, SERPINA1, SF3B3, SFRP1, SH3GL3, SIRPA, SLC22A4, SLC26A2, SLC27A3, SLC2A10, SLC39A14, SLC47A1, SLC6A8, SMARCD2,
SMYD3, SOAT1, SOBP, SOX11, SPARC, SPINK2, SPOCK1, SPRED2, SRC, STAR, STOM, STXBP2, SUCLG2, TBC1D9B, TBL1X, TEX2, TFAP2C, TIMM22, TIMM9, TIMP1, TLE4, TLK2, TMEM158, TMEM214, TNC,
TNFSF10, TNIK, TNS3, TOR1A, TRAPPC3, TRPS1, TUBB6, USP13, VCAN, VWA8, WASHC4, WNT5A, WWC1, XPO7, ZBTB38, ZCCHC14, ZDHHC6, ZHX3, ZNF148, ZNF395, ZNF91, ZW10
